Organism: Homo sapiens
Source: KEA3, kinase perturbations GEO library
Content: genes that change after a single kinase is perturbed (GEO study)

Genes (285):
ABCC2, ABHD3, ACADSB, ACP7, AKR1B10, AKR1C3, ALCAM, ALDH1A1, ALOX12B, ALPP, ANKRD22, ANTXR2, AOC1, AOPEP, AQP3, AQP9, ARHGAP26, ARHGEF3, ARV1, ASH1L, ASNS, ATG16L1, ATP12A, ATP1B1, ATP2B4,
BAMBI, BEST2, BIRC3, BLZF1, BNIPL, BPIFC, BROX, C1orf21, CA8, CALML5, CARD6, CD55, CDC42BPA, CDSN, CEMIP2, CEP350, CES1, CES1P1, CHI3L2, CHML, CLIC2, CLK4, CLU, CNFN, COA6,
CPEB4, CRCT1, CRYAB, CSF1R, CTSS, CYB5R1, CYB5R2, CYP1A1, CYP2C18, CYP3A5, DAPL1, DCN, DDIT3, DENND1B, DESI2, DGKD, DHX29, DKK1, DLEU2, DLX3, DNAJC3, DPYD, DSEL, DSG1, EDEM3,
EEIG1, EFL1P1, EFNB2, ELOVL4, EPCAM, EPGN, EPHX1, ETNK2, ETV3, EXOC8, FABP3, FAM25C, FAM89A, FBXO28, FBXW10B, FH, FLG, FLG2, FLVCR1, FLVCR2, GABPB2, GADD45G, GBA1, GBA1LP, GBP2,
GDA, GDPD3, GLRX, GOT1, GPX2, GREB1, GSDMA, GSR, GSTA4, GSTM4, H4C8, HAL, HCP5, HSD11B2, HSPB3, HSPB8, HSPH1, IDH3A, IFI16, IFI30, IFRD1, IL1R1, IL31RA, KCNK1, KCTD14,
KIFAP3, KLHL20, KLHL38, KLK5, KLK6, KLK7, KLK8, KLK9, KPRP, KRT1, KRT14, KRT78, KRT80, KRTAP9-1, LACC1, LCE3D, LCE3E, LCP1, LIPK, LMO7, LMTK2, LORICRIN, LPIN1, LY6G6C, LYPD5,
MAFB, MAGI3, MARCHF3, MB21D2, MBOAT1, MIR23B, MLLT11, MMP7, MPC1, MPP1, MSX2, MUCL1, MXD1, MYL9, NAA16, NEK7, NID1, NMRAL2P, NPL, NR1I3, NSL1, NUCB2, OCLN, ODR4, OLAH,
OR7C1, OTUD7B, PADI4, PDK4, PDLIM4, PDZD2, PFKFB2, PLA2G2F, PLA2G4D, PLA2G4F, PLEKHA6, PNPLA3, POF1B, POLR3C, PPP2R5A, PRKAB2, PRPF3, PRSS3, PRSS3P2, PRUNE1, PSMB9, PWWP3B, PYHIN1, QPCT, RAB11FIP2,
RALGPS2, RASGRF2, RBBP5, RCOR3, RGL1, RGS2, RHCG, RIPOR2, RMC1, RNASE1, RNASEL, RNF115, RNF217, RO60, RPTN, RRAD, S100A12, S100A7A, SAMSN1, SCYL3, SDR16C5, SDR9C7, SEC11C, SECTM1, SELENOP,
SEMA5A, SERPINB3, SERPINB4, SERPINE2, SIPA1L2, SLAMF7, SLC19A2, SLC25A33, SLC25A44, SLC26A2, SLC2A5, SLC30A1, SLC4A11, SMG7, SMOX, SMPD3, SOAT1, SOX15, SPINK7, SPRR1A, SPRR2A, SPRR2B, SPRR2D, SPRR2E, SPRR2F,
STEAP4, STK39, STRBP, STRIP2, STXBP1, SUGT1, SULT2B1, TAF1A, TAGLN, TCHHL1, THEM5, TIMM17A, TLR5, TMCO1, TMEM171, TMPRSS11E, TNFSF10, TNIK, TNNT2, TOR1AIP2, TRMT1L, TSPAN12, TSPAN5, TSPAN7, TUFT1,
TXNRD1, UGT1A10, USF1, VAMP4, VSIG10L, XG, YOD1, ZC3H11A, ZNF672, ZNF750

Set: ERBB2 OE HUMAN GSE18938 SAMPLE 1232
